Topotecan (hydrochloride)_AsPC-1
Homo sapiens, Harmonizome dataset Tahoe Therapeutics Tahoe 100M Perturbation Atlas

Topotecan (hydrochloride) perturbation in AsPC-1 cell line (Tahoe Therapeutics)

Set type: drug perturbation
Association: gene-drug perturbation associations by differential expression of gene following drug perturbation
Measurement: gene expression by RNA-seq

Increased expression (100):
RPS2 FLNB AKAP12 ITGB1 MBOAT2 SMAD3 SPTBN1 RPL37A BAIAP2L1 RPS3 PTMA ACTG1 HSPA8 PLEC SMURF1 MPRIP PSD3 DSPP PDLIM5 PRSS3 EFNA5 RBM39 OGA RPS12 PTK2
NPM1 HNRNPU CAPRIN2 ZEB1 ITPRID2 ABTB2 FGD4 ASAP1 FAM107B MYH9 DOCK5 UBR5 HNRNPH1 B4GALT5 TPM3 PPP2R2A OSBPL3 EEF1A1 LMTK2 DSG2 EIF3A LHFPL2 TNIP1 HNRNPA2B1 NPAS2
RUNX1 TRA2A AFDN KTN1 CTBP2 VCL RPL7 RCOR1 MAP4K4 PMM2 MED13L ARL6IP1 RPL26 SLMAP PON2 MCU ATP13A3 FMNL2 SULF2 CYP3A5 PUM2 PALM2AKAP2 COL17A1 EIF3H SMG1
SLC20A1 RPS27A KIF5B PPFIA1 B2M NOS1AP RPL11 THOC2 SLTM JMJD1C OPTN EPS8 SLK SLC41A2 CDH17 CAB39 MYO6 MACF1 RPL5 HPCAL1 RICTOR RPL7A EEF2 BCAR3 ZNF706

Decreased expression (100):
- ARPC1B (actin related protein 2/3 complex subunit 1B)
- TXNRD1 (thioredoxin reductase 1)
- GAPDH (glyceraldehyde-3-phosphate dehydrogenase)
- IGFBP3 (insulin like growth factor binding protein 3)
- ITGA2 (integrin subunit alpha 2)
- KLK10 (kallikrein related peptidase 10)
- DHRS9 (dehydrogenase/reductase 9)
- NDRG1 (N-myc downstream regulated 1)
- PABPC1 (poly(A) binding protein cytoplasmic 1)
- F3 (coagulation factor III, tissue factor)
- TXNIP (thioredoxin interacting protein)
- LAMB3 (laminin subunit beta 3)
- SACK1A (scaffolding CK1 anchoring protein A)
- FTL (ferritin light chain)
- ERO1A (endoplasmic reticulum oxidoreductase 1 alpha)
- VIM (vimentin)
- PHLDA1 (pleckstrin homology like domain family A member 1)
- EGR1 (early growth response 1)
- RPL35A (ribosomal protein L35a)
- TM4SF1 (transmembrane 4 L six family member 1)
- FTH1 (ferritin heavy chain 1)
- TMSB10 (thymosin beta 10)
- RABGEF1 (RAB guanine nucleotide exchange factor 1)
- MUC17 (mucin 17, cell surface associated)
- CEACAM6 (CEA cell adhesion molecule 6)
- ZFP36L1 (ZFP36 like 1 zinc finger CCCH-type)
- POTEF (POTE ankyrin domain family member F)
- LOC112694756 (uncharaterized LOC112694756)
- TPM4 (tropomyosin 4)
- DIAPH2 (diaphanous related formin 2)
- RAB7A (RAB7A, member RAS oncogene family)
- MXD1 (MAX dimerization protein 1)
- KLF6 (KLF transcription factor 6)
- LAMA4 (laminin subunit alpha 4)
- S100A10 (S100 calcium binding protein A10)
- AK1 (adenylate kinase 1)
- SLC38A2 (solute carrier family 38 member 2)
- FOS (Fos proto-oncogene, AP-1 transcription factor subunit)
- ARF4 (ARF GTPase 4)
- PERP (p53 apoptosis effector related to PMP22)
- TNFRSF6B (TNF receptor superfamily member 6b)
- MIDN (midnolin)
- IMMP2L (inner mitochondrial membrane peptidase subunit 2)
- SH3BGRL3 (SH3 domain binding glutamate rich protein like 3)
- CD44 (CD44 molecule (IN blood group))
- ZMYND8 (zinc finger MYND-type containing 8)
- ZBTB20 (zinc finger and BTB domain containing 20)
- RBPJ (recombination signal binding protein for immunoglobulin kappa J region)
- RPL27A (ribosomal protein L27a)
- BLZF1 (basic leucine zipper nuclear factor 1)
- FUT8 (fucosyltransferase 8)
- S100A11 (S100 calcium binding protein A11)
- CALM1 (calmodulin 1)
- FERMT1 (FERM domain containing kindlin 1)
- ARPC2 (actin related protein 2/3 complex subunit 2)
- TMBIM1 (transmembrane BAX inhibitor motif containing 1)
- MARCKS (myristoylated alanine rich protein kinase C substrate)
- ARPC1A (actin related protein 2/3 complex subunit 1A)
- ENO1 (enolase 1)
- PDXDC1 (pyridoxal dependent decarboxylase domain containing 1)
- FAM3C (FAM3 metabolism regulating signaling molecule C)
- PNRC1 (proline rich nuclear receptor coactivator 1)
- SKAP2 (src kinase associated phosphoprotein 2)
- AKAP9 (A-kinase anchoring protein 9)
- VCAN (versican)
- KRT19 (keratin 19)
- CAP1 (cyclase associated actin cytoskeleton regulatory protein 1)
- IFI16 (interferon gamma inducible protein 16)
- UBC (ubiquitin C)
- DENND2C (DENN domain containing 2C)
- LYZ (lysozyme)
- PITPNC1 (phosphatidylinositol transfer protein cytoplasmic 1)
- UBE2B (ubiquitin conjugating enzyme E2 B)
- EGFR (epidermal growth factor receptor)
- KPNB1 (karyopherin subunit beta 1)
- PPDPF (pancreatic progenitor cell differentiation and proliferation factor)
- CAPZA1 (capping actin protein of muscle Z-line subunit alpha 1)
- CEACAM5 (CEA cell adhesion molecule 5)
- ANXA1 (annexin A1)
- RPL39 (ribosomal protein L39)
- P4HB (prolyl 4-hydroxylase subunit beta)
- TMBIM6 (transmembrane BAX inhibitor motif containing 6)
- ANTXR2 (ANTXR cell adhesion molecule 2)
- PFN1 (profilin 1)
- ARPC5 (actin related protein 2/3 complex subunit 5)
- CITED2 (Cbp/p300 interacting transactivator with ED-rich tail 2)
- HDAC9 (histone deacetylase 9)
- EEPD1 (endonuclease/exonuclease/phosphatase family domain containing 1)
- CHCHD2 (coiled-coil-helix-coiled-coil-helix domain containing 2)
- TUBA1B (tubulin alpha 1b)
- UBE2R2 (ubiquitin conjugating enzyme E2 R2)
- IQGAP1 (IQ motif containing GTPase activating protein 1)
- IFI27 (interferon alpha inducible protein 27)
- ATP5F1E (ATP synthase F1 subunit epsilon)
- CLMP (CXADR like cell adhesion molecule)
- ADNP (activity dependent neuroprotector homeobox)
- ANKRD12 (ankyrin repeat domain 12)
- DKK1 (dickkopf Wnt signaling pathway inhibitor 1)
- CYBA (cytochrome b-245 alpha chain)
- TMCC3 (transmembrane and coiled-coil domain family 3)
